Gene list: AXL1717
Species: Homo sapiens
Database: Enrichr library Proteomics Drug Atlas 2023
Set type: proteins whose abundance changes after treatment with a compound
Resource: https://www.nature.com/articles/s41587-022-01539-0

Up-regulated or higher (145):
- ABHD13 (abhydrolase domain containing 13)
- ACTB (actin beta)
- ADIRF (adipogenesis regulatory factor)
- ADPRHL1 (ADP-ribosylhydrolase like 1)
- ANKRD36C (ankyrin repeat domain 36C)
- ANLN (anillin, actin binding protein)
- APOE (apolipoprotein E)
- ARHGAP11A (Rho GTPase activating protein 11A)
- ARHGAP19 (Rho GTPase activating protein 19)
- ARHGEF28 (Rho guanine nucleotide exchange factor 28)
- ASPM (assembly factor for spindle microtubules)
- ATF3 (activating transcription factor 3)
- AURKA (aurora kinase A)
- AURKB (aurora kinase B)
- AZGP1 (alpha-2-glycoprotein 1, zinc-binding)
- BIRC5 (baculoviral IAP repeat containing 5)
- BRD9 (bromodomain containing 9)
- BUB1 (BUB1 mitotic checkpoint serine/threonine kinase)
- C1QTNF3 (C1q and TNF related 3)
- CCDC158 (coiled-coil domain containing 158)
- CCN1 (cellular communication network factor 1)
- CCN2 (cellular communication network factor 2)
- CCNB1 (cyclin B1)
- CDCA8 (cell division cycle associated 8)
- CDT1 (chromatin licensing and DNA replication factor 1)
- CENPE (centromere protein E)
- CENPF (centromere protein F)
- CHSY3 (chondroitin sulfate synthase 3)
- CILP2 (cartilage intermediate layer protein 2)
- CLU (clusterin)
- COL12A1 (collagen type XII alpha 1 chain)
- COL14A1 (collagen type XIV alpha 1 chain)
- CPA4 (carboxypeptidase A4)
- CPN1 (carboxypeptidase N subunit 1)
- CRYBG2 (crystallin beta-gamma domain containing 2)
- CST3 (cystatin C)
- CST6 (cystatin E/M)
- CTSV (cathepsin V)
- DGCR2 (DiGeorge syndrome critical region gene 2)
- DKK1 (dickkopf Wnt signaling pathway inhibitor 1)
- DLGAP5 (DLG associated protein 5)
- DNAJB2 (DnaJ heat shock protein family (Hsp40) member B2)
- ECT2 (epithelial cell transforming 2)
- EIF5A2 (eukaryotic translation initiation factor 5A2)
- ENO1 (enolase 1)
- EREG (epiregulin)
- F10 (coagulation factor X)
- F2 (coagulation factor II, thrombin)
- F3 (coagulation factor III, tissue factor)
- F5 (coagulation factor V)
- FHIT (fragile histidine triad diadenosine triphosphatase)
- FN1 (fibronectin 1)
- FSTL1 (follistatin like 1)
- FSTL3 (follistatin like 3)
- GAS2L3 (growth arrest specific 2 like 3)
- GTSE1 (G2 and S-phase expressed 1)
- HBA1 (hemoglobin subunit alpha 1)
- HJURP (Holliday junction recognition protein)
- HMCN1 (hemicentin 1)
- HSBP1 (heat shock factor binding protein 1)
- HSPA8 (heat shock protein family A (Hsp70) member 8)
- IFFO1 (intermediate filament family orphan 1)
- IGFBP2 (insulin like growth factor binding protein 2)
- IGFBP3 (insulin like growth factor binding protein 3)
- IGFBP5 (insulin like growth factor binding protein 5)
- IGFBP6 (insulin like growth factor binding protein 6)
- INCENP (inner centromere protein)
- INHBA (inhibin subunit beta A)
- INPP5E (inositol polyphosphate-5-phosphatase E)
- ITM2B (integral membrane protein 2B)
- JUN (Jun proto-oncogene, AP-1 transcription factor subunit)
- KIF11 (kinesin family member 11)
- KIF18A (kinesin family member 18A)
- KIF20A (kinesin family member 20A)
- KIF23 (kinesin family member 23)
- KIFC1 (kinesin family member C1)
- KLK6 (kallikrein related peptidase 6)
- KMT5A (lysine methyltransferase 5A)
- KNL1 (kinetochore scaffold 1)
- KPNA2 (karyopherin subunit alpha 2)
- LAMC2 (laminin subunit gamma 2)
- LOXL2 (lysyl oxidase like 2)
- LRP1 (LDL receptor related protein 1)
- MAGEA12 (MAGE family member A12)
- MIS12 (MIS12 kinetochore complex component)
- MORF4L2 (mortality factor 4 like 2)
- MSLN (mesothelin)
- NF1 (neurofibromin 1)
- NOCT (nocturnin)
- NPDC1 (neural proliferation, differentiation and control 1)
- PDGFRL (platelet derived growth factor receptor like)
- PEX14 (peroxisomal biogenesis factor 14)
- PIMREG (PICALM interacting mitotic regulator)
- PLEK (pleckstrin)
- PLEKHN1 (pleckstrin homology domain containing N1)
- PLK1 (polo like kinase 1)
- POFUT3 (protein O-fucosyltransferase 3)
- PPP1R2 (protein phosphatase 1 regulatory inhibitor subunit 2)
- PPP1R2B (PPP1R2 family member B)
- PRC1 (protein regulator of cytokinesis 1)
- PRG4 (proteoglycan 4)
- PRR11 (proline rich 11)
- PSAP (prosaposin)
- PSMC1 (proteasome 26S subunit, ATPase 1)
- PTTG1 (PTTG1 regulator of sister chromatid separation, securin)
- QSOX1 (quiescin sulfhydryl oxidase 1)
- RACGAP1 (Rac GTPase activating protein 1)
- RGN (regucalcin)
- RNASE4 (ribonuclease A family member 4)
- RNF149 (ring finger protein 149)
- SASS6 (SAS-6 centriolar assembly protein)
- SEMA7A (semaphorin 7A (JohnMiltonHagen blood group))
- SERPINB8 (serpin family B member 8)
- SERPINE1 (serpin family E member 1)
- SGO2 (shugoshin 2)
- SH3BP5 (SH3 domain binding protein 5)
- SHCBP1 (SHC binding and spindle associated 1)
- SHQ1 (SHQ1, H/ACA ribonucleoprotein assembly factor)
- SMTN (smoothelin)
- SPINT2 (serine peptidase inhibitor, Kunitz type 2)
- STC2 (stanniocalcin 2)
- STMN3 (stathmin 3)
- SUV39H1 (SUV39H1 histone lysine methyltransferase)
- TACC3 (transforming acidic coiled-coil containing protein 3)
- TAGLN (transgelin)
- TDG (thymine DNA glycosylase)
- THBS1 (thrombospondin 1)
- TIMP1 (TIMP metallopeptidase inhibitor 1)
- TIMP2 (TIMP metallopeptidase inhibitor 2)
- TIMP3 (TIMP metallopeptidase inhibitor 3)
- TK1 (thymidine kinase 1)
- TMOD2 (tropomodulin 2)
- TNFRSF10D (TNF receptor superfamily member 10d)
- TNFRSF12A (TNF receptor superfamily member 12A)
- TNFSF9 (TNF superfamily member 9)
- TOP2A (DNA topoisomerase II alpha)
- TPX2 (TPX2 microtubule nucleation factor)
- TRIM29 (tripartite motif containing 29)
- UBE2S (ubiquitin conjugating enzyme E2 S)
- VTN (vitronectin)
- ZNF114 (zinc finger protein 114)
- ZNF124 (zinc finger protein 124)
- ZNF236 (zinc finger protein 236)
- ZNF669 (zinc finger protein 669)
- ZSWIM3 (zinc finger SWIM-type containing 3)

Down-regulated or lower (148):
ALKBH5, APEX2, ARL6IP6, ATAD2, ATF6, ATF6B, ATF7, ATP23, BMS1, CBX7, CCDC137, CCDC170, CCDC59, CCDC71, CCNE2, CCNF, CDC42EP1, CDC42EP3, CEMIP, CEP78, CFAP57, CHD6, CHTOP, CKAP2L, CLSPN,
CRIPT, CSNK1D, DCAF13, DDX10, DDX49, DDX52, DEPTOR, DIXDC1, DUSP7, E2F7, EHBP1, ELF3, ESCO2, EVA1C, EXO1, FAM204A, FBXO33, FNIP1, FYTTD1, FZD7, H3-3A, HACD1, HMGCR, HOXA9, ID1,
IER2, IRF2, ISG20L2, JOSD1, KANK2, KLF13, KLHL8, KMT5B, LIMCH1, MAPKBP1, MCM10, MCRIP1, MEF2A, MIEF2, MKNK2, MORC4, MTBP, MTUS1, NECTIN1, NEK2, NIFK, NOL12, NOVA2, NR1D1, NUP35,
OLFM2, ONECUT2, OTX1, PALB2, PCMTD2, PDCD11, PDCD4, PDE4A, PDE4B, PDLIM2, PDP2, PEG10, PHF1, PPP1R14B, PPRC1, PTBP1, RAB11A, RARG, RASSF3, RBM28, RBM34, REST, RGPD8, RHOBTB3, RPS19BP1,
RRP36, S100PBP, SAMTOR, SAXO6, SINHCAF, SLC16A6, SLC25A28, SLC45A4, SMIM19, SOX4, SP110, SPICE1, SREBF2, SUCO, TACC1, TCHP, TCOF1, TFAP4, TGIF1, THAP1, THAP4, TOB2, TOX2, TPGS1, TRIB1,
UBL5, UTP11, VHL, WDR46, WEE1, ZDHHC5, ZEB1, ZFP36L2, ZIC2, ZNF22, ZNF317, ZNF436, ZNF496, ZNF503, ZNF518A, ZNF567, ZNF580, ZNF664, ZNF768, ZNF770, ZNF771, ZNF791, ZNF805
